Organism: Homo sapiens
Source: Harmonizome dataset LINCS L1000 CMAP Signatures of Differentially Expressed Genes for Small Molecules
Set type: small molecule perturbation
Association: gene-small molecule associations by differential expression of gene following small molecule perturbation
Measurement: gene expression by L1000 assay

Increased expression (26):
1060P11.3, ATF3, ATP1B1, BTG3, CHI3L1, ELOVL4, EMP1, FRZB, H1-2, H2BC12, H2BC12L, H2BC21, ID4, IDO1, JAG1, LAMP3, LEPROT, MMP9, PCSK6, QPCT, S100A12, SPON1, TSC22D1, TXNIP, TXNL4B,
UGT2B17

Decreased expression (54):
- MAGEA6 (MAGE family member A6)
- KIF14 (kinesin family member 14)
- ZBTB35 (zinc finger and BTB domain containing 35)
- PCM1 (pericentriolar material 1)
- INTS3 (integrator complex subunit 3)
- CCDC86 (coiled-coil domain containing 86)
- MTUS1 (microtubule associated scaffold protein 1)
- PIK3R4 (phosphoinositide-3-kinase regulatory subunit 4)
- TRIP6 (thyroid hormone receptor interactor 6)
- CEP350 (centrosomal protein 350)
- TOP2A (DNA topoisomerase II alpha)
- POLG2 (DNA polymerase gamma 2, accessory subunit)
- HOOK2 (hook microtubule tethering protein 2)
- NOL3 (nucleolar protein 3)
- SLC2A10 (solute carrier family 2 member 10)
- TIMM9 (translocase of inner mitochondrial membrane 9)
- DST (dystonin)
- RPL31 (ribosomal protein L31)
- TSEN2 (tRNA splicing endonuclease subunit 2)
- ZMYM2 (zinc finger MYM-type containing 2)
- SPDEF (SAM pointed domain containing ETS transcription factor)
- SMC4 (structural maintenance of chromosomes 4)
- BAZ1A (bromodomain adjacent to zinc finger domain 1A)
- APPBP2 (amyloid beta precursor protein binding protein 2)
- ZNF638 (zinc finger protein 638)
- JADE2 (jade family PHD finger 2)
- ATRX (ATRX chromatin remodeler)
- GOLGA8A (golgin A8 family member A)
- SENP6 (SUMO specific peptidase 6)
- KYNU (kynureninase)
- PHIP (PHIP subunit of CUL4-Ring ligase complex)
- BRCA1 (BRCA1 DNA repair associated)
- FHL2 (four and a half LIM domains 2)
- UBE3C (ubiquitin protein ligase E3C)
- MGP (matrix Gla protein)
- DPP8 (dipeptidyl peptidase 8)
- ASPM (assembly factor for spindle microtubules)
- POLE2 (DNA polymerase epsilon 2, accessory subunit)
- TCERG1 (transcription elongation regulator 1)
- MAGEA3 (MAGE family member A3)
- NOTCH2NLA (notch 2 N-terminal like A)
- MTA1 (metastasis associated 1)
- ANKRD36B (ankyrin repeat domain 36B)
- INPP4B (inositol polyphosphate-4-phosphatase type II B)
- N4BP2L2 (NEDD4 binding protein 2 like 2)
- TOR1A (torsin family 1 member A)
- CEP55 (centrosomal protein 55)
- ZNF652 (zinc finger protein 652)
- SLC39A6 (solute carrier family 39 member 6)
- PRKCA (protein kinase C alpha)
- MGLL (monoglyceride lipase)
- NUP62 (nucleoporin 62)
- CD58 (CD58 molecule)
- ST6GALNAC2 (ST6 N-acetylgalactosaminide alpha-2,6-sialyltransferase 2)

Gene list: BRD-K84203638_4-[(1-methyl-2-oxo-1,2-dihydroquinolin-4-yl)oxy]-N-(4-methylpyridin-2-yl)butanamide_MCF7_6.0_h_10.0_um
